Set: Wild Cish Nk Ipsc-Nk GSE150155 1
Species: Homo sapiens
Database: Enrichr library RNAseq Automatic GEO Signatures Human
Study: GSE150155
Set type: genes differentially expressed between conditions of a GEO RNA-seq study

Up-regulated or higher (250):
ACAA1, ACSL4, ACTN1, ACVR1B, ADAMTS10, ADGRG3, AHI1, AK1, AKAP17A, ALAS1, AP000769.1, APOL2, ARHGEF12, ATP10A, ATP8B4, B4GALNT1, BAIAP2, BAIAP3, BMP2, BNIP3, BTN3A1, C2orf72, CARD19, CASK, CATSPER1,
CBX7, CCR2, CCR3, CD300A, CD68, CD69, CD84, CDC42BPA, CDCP1, CDKN1A, CEACAM1, CHST2, CITED2, CLIP2, CLNK, CSF1, CSF2, CSF2RB, CTLA4, CTSA, CYP1B1, DDIT4, DENND3, DENND6B, DLL1,
DMTN, DOK1, DOK3, DUSP6, EFEMP2, EGLN3, EGR1, ENO2, ENTPD1, EPHB6, EPS8L2, ERN1, FES, FILIP1L, FOXC1, FTL, FUCA1, FYCO1, GAB2, GATA3, GBP2, GLO1, GNA15, GOLGA8A, GPAT3,
GPR137B, GRAMD1B, GSTM2, H1-2, HIC1, HILPDA, HIP1R, HLA-A, HLX, HM13, HOXB3, HOXB5, HOXB6, HS6ST1, HSD3B7, HSF4, HSPB1, HSPG2, IER2, IFITM1, IFITM2, IL13, IL17RB, IL1A, IL1B,
IL4R, IL9R, IRF2BPL, IRF5, IRX3, ITGA1, ITGA11, ITGAX, ITM2C, JAK3, JUNB, KCP, KIR2DL4, KLRB1, KRT86, LIF, LILRB1, LILRP2, LINGO3, LPCAT2, LRP5, LTBP4, MAN1C1, MAN2A2, MANBA,
MAP3K8, MAP7, MBOAT7, MCC, MGAT3, MIF, MILR1, MKNK1, MMP14, MMP25, MORF4L2, MRPL41, MRTFB, MST1, MTCL2, MTSS1, MYO7A, MZB1, NAPRT, NCS1, NINJ1, NLRP2, NOL3, NPIPB11, NPIPB3,
NPIPB5, NR2F6, NSMCE1, OBSCN, ODAPH, OSM, PARP10, PDLIM7, PELI1, PFKFB4, PGGHG, PHLDA1, PIK3R6, PIM2, PKD1P5, PLCB2, PLD3, PLEKHO1, PLOD1, PLPP1, PLXNA4, PLXNB2, PPARD, PPCDC, PPP1R15A,
PRMT2IP, PTGS2, RAB27B, RAI1, REPIN1, RGPD2, RGS1, RGS9, RHOB, RHOBTB3, RNF130, RNF144A, RP11-231C14.4, RP11-61L23.2, RP3-403A15.5, RPL9, RTN2, S100A13, SAMD14, SAMD9L, SAMSN1, SAT1, SBNO2, SCARB1, SCRN1,
SETBP1, SH2D1B, SIRAL2, SLAMF7, SLC12A8, SLC16A3, SLC1A4, SLC27A1, SLC27A2, SLC2A1, SLC2A3, SMIM3, SMOX, SOCS3, SOX13, SPART, SPI1, SRGAP3, SYNGR2, SYTL3, TBC1D3L, TCAF2, TCTN3, TESPA1, TIE1,
TIMP1, TNFRSF11A, TNFRSF18, TNFRSF4, TNFSF10, TNFSF4, TPCN1, TRIB2, TSC22D1, TSPAN33, TSPYL2, USP11, VEGFA, VEGFB, VMP1, WNT5B, WSB1, ZBTB4, ZDBF2, ZFP36, ZNF296, ZNF395, ZNF83, ZNF841, ZNRF1

Down-regulated or lower (250):
HMMR, PAG1, EIF4E3, MEX3C, KLF2, PLK1, LIME1, H2AZ2, RP11-382A20.3, HLA-DQA1, CXCR3, RACGAP1, TFDP1, LFNG, HNRNPA3, FOXM1, ACAA2, TRBC1, TRAC, KNL1, CD8A, ASAP1, PGD, BACC1, HNRNPM,
TLE4, BLMH, IQSEC1, CD37, MCM3, FGR, E2F2, PXN, ADA, CST7, ANXA5, PYHIN1, PRKCH, HLA-DMA, ZWINT, ANXA2, TUBB, MCM2, ESPL1, MCM4, TNFRSF1B, VSIR, RHOU, VCL, LMNB2,
TGFBR3, LZTS1, TMIGD2, CYFIP2, RORA, RNF157, ARHGAP10, DHFR, SIRPG, ANP32A, GZMK, CD7, S1PR1, KLRK1, EFHD2, CXCR6, SLCO3A1, LTA, RAB29, GZMH, GPR15, SMC1A, SLC44A2, SLC25A5, CCNA2,
RAPGEF1, HLA-C, GNPTAB, CCNB2, CCNB1, SCD, TSPAN14, NCR3, MSC, IKBKE, CD55, KIF2C, ADARB1, FANCI, NKG7, CD74, KIFC1, KLRC2, CCNF, RASA3, CCR5, ICAM3, KCNA3, TOP2A, HNRNPD,
S1PR4, MCM5, CBX5, LDLR, CDC20, CEP55, ITGB2, CRYBG1, S100A10, HLA-DMB, SNTB1, MYBL2, LIMD2, CX3CR1, LITAF, RRM2, RP11-277P12.6, DNMT1, ATIC, MLC1, SH2B3, JAKMIP1, NUSAP1, LTB, RBM38,
TMPO, STMN1, LRIG1, TTC22, SMAD3, NCAPD2, PCNA, NUP210, CIITA, PVRIG, FLNB, IVNS1ABP, TNFRSF1A, FCMR, SAE1, ERI1, F2R, LY6E, WHRN, MAPK13, ASPM, RAD23B, TIGIT, ITGA4, SKAP1,
IL32, CCND3, CDCA8, ABCB1, NCAPG2, APMAP, TUBA1B, MAL, TTC7A, HNRNPA1, HMGB2, ACSS1, EOMES, TSPAN18, KLRC1, HLA-DRB1, TKTL1, DHCR24, STK38, ARHGEF3, FGFR1, KRAS, ITM2A, SH3KBP1, MAP4K1,
GNG2, CDCA5, PTGER4, PRR5L, SYT11, P2RY8, CENPF, LBR, TYMS, TRDC, TLNRD1, MKI67, STK39, APOBEC3G, SAMHD1, KIF14, C1orf21, ELAPOR2, ASF1B, KLRD1, USP1, ANXA6, SH3BP5, TC2N, KPNA2,
CDC25B, NHSL2, CALHM2, GPR27, PRDM8, GPR55, ZBTB16, RIPOR2, ZFP36L2, NCAPG, CAMK4, SFPQ, MAPRE2, RASSF3, PLXND1, TPX2, SH2D1A, PLEK, PITPNC1, CYTH1, HMGCS1, CCL5, IGF2R, DLGAP5, IKZF3,
UHRF1, LEF1, CAMK2D, DPP4, FAM78A, KIF11, HNRNPA2B1, KCNAB2, PDE7A, PHGDH, NBL1, LMNB1, GGT1, TRAF3, DEK, TACC3, SREBF2, EPB41L2, LCK, OGFRL1, RPS4Y1, PRKCB, CHST12, FGFBP2, TBX21
